BRD-K12539581_Nocodazole_PC3_24.0_h_10.0_um
Homo sapiens, Harmonizome dataset LINCS L1000 CMAP Signatures of Differentially Expressed Genes for Small Molecules

Set type: small molecule perturbation
Association: gene-small molecule associations by differential expression of gene following small molecule perturbation
Measurement: gene expression by L1000 assay

Increased expression (48):
RIN3, INSR, MARCHF8, SLC39A14, CENPE, CNOT4, CST1, ABAT, EDEM1, NELL2, CXCL2, PDGFC, TPM1, GNA11, HBD, HSD17B11, KDM5D, CXCL3, CXCL8, CA12, HBB, GLIPR1, CXCL1, MAP7, 1060P11.3,
JUN, RGS1, CCND2, SERINC5, LRRFIP1, TPP1, ELANE, CREB3L2, PDLIM5, LEF1, CXCR4, PMAIP1, FCGBP, SFRP1, DDX3Y, COBL, SLC30A1, ACTN1, MICAL2, WT1, CRISP3, EIF1AY, COL4A5

Decreased expression (55):
- ADGRF5 (adhesion G protein-coupled receptor F5)
- ADH1B (alcohol dehydrogenase 1B (class I), beta polypeptide)
- ADIRF (adipogenesis regulatory factor)
- AKR1C1 (aldo-keto reductase family 1 member C1)
- AKR1C2 (aldo-keto reductase family 1 member C2)
- ARHGAP29 (Rho GTPase activating protein 29)
- C3 (complement C3)
- CEP57 (centrosomal protein 57)
- CFI (complement factor I)
- CILP (cartilage intermediate layer protein)
- CLEC2B (C-type lectin domain family 2 member B)
- CP (ceruloplasmin)
- DCN (decorin)
- DLD (dihydrolipoamide dehydrogenase)
- EFEMP1 (EGF-like fibulin extracellular matrix protein 1)
- EIF5A (eukaryotic translation initiation factor 5A)
- GALNT6 (polypeptide N-acetylgalactosaminyltransferase 6)
- GPNMB (glycoprotein nmb)
- GSTA1 (glutathione S-transferase alpha 1)
- GULP1 (GULP PTB domain containing engulfment adaptor 1)
- HLTF (helicase like transcription factor)
- HOPX (HOP homeobox)
- ID1 (inhibitor of DNA binding 1)
- IGFBP7 (insulin like growth factor binding protein 7)
- IL13RA2 (interleukin 13 receptor subunit alpha 2)
- KRT14 (keratin 14)
- KRT17 (keratin 17)
- LGALS3BP (galectin 3 binding protein)
- LRRC17 (leucine rich repeat containing 17)
- MCM7 (minichromosome maintenance complex component 7)
- MECOM (MDS1 and EVI1 complex locus)
- MET (MET proto-oncogene, receptor tyrosine kinase)
- MME (membrane metalloendopeptidase)
- NREP (neuronal regeneration related protein)
- PEG10 (paternally expressed 10)
- PFN2 (profilin 2)
- PLEKHJ1 (pleckstrin homology domain containing J1)
- PLS3 (plastin 3)
- S100A2 (S100 calcium binding protein A2)
- SCNN1A (sodium channel epithelial 1 subunit alpha)
- SEMA3C (semaphorin 3C)
- SERPINE2 (serpin family E member 2)
- SGCE (sarcoglycan epsilon)
- SLC16A7 (solute carrier family 16 member 7)
- SLC38A1 (solute carrier family 38 member 1)
- SMC1A (structural maintenance of chromosomes 1A)
- SOX11 (SRY-box transcription factor 11)
- ST6GALNAC2 (ST6 N-acetylgalactosaminide alpha-2,6-sialyltransferase 2)
- TAGLN2 (transgelin 2)
- TFAP2B (transcription factor AP-2 beta)
- THBS2 (thrombospondin 2)
- TM4SF1 (transmembrane 4 L six family member 1)
- TMEM45A (transmembrane protein 45A)
- TOP2A (DNA topoisomerase II alpha)
- TREM1 (triggering receptor expressed on myeloid cells 1)
